# GSE202434,GSE202438 12 V 14 TALAZOPARIB HUMAN

Organism: Homo sapiens
Source: Enrichr library RummaGEO DrugPerturbations 2025
Set type: genes differentially expressed after treatment with a drug or compound
Resource: https://rummageo.com/

Up-regulated or higher (878):
DYSF ANKRD30B SYNPO GOT2 ODAD2 FDCSP HERC5 OR52A1 CADM4 COL1A1 ALPG GPRC5A SLC25A27 NALF2 POLE2 ATOH8 GNAZ GYPE PRR15 IL17D IFI44 TM4SF18 SIAE PDE9A MALL
PCDHA4 DUSP12 EID2 MEGF10 MACROH2A2 TLCD1 HSPA1A SLC6A20 LYPD5 P3H2 TAX1BP3 TIMP3 LAMP5 TIGAR PKN3 PSMD2 FBXL16 PLAU PALMD C4BPB BUB3 OLFML2B CTDSPL NGF PANX2
ASF1B RIPK4 FIBCD1 MGST1 ZNF69 DNAH12 OLR1 CHDH CCN2 TAPBPL FARP1 APOL3 ASB5 HDAC9 HOXB4 SCARA5 AMOT NMU KIRREL2 TTC9 B3GLCT APOBEC3B SLCO2A1 STK38 MPP2
NOP2 MARCHF3 FLII SYCE2 MGARP PPIC FCMR ADI1 SMIM29 ZNF506 GMPPB FBXO32 FOXS1 MAPKAP1 MYEF2 PDCD1LG2 DGLUCY PTPRZ1 SDC1 DNAJA1 RPS6KA2 MMP24 CLDN1 GINS3 EEPD1
LHX9 GINS2 ARNT2 TBX1 MXRA5 SLC25A16 NUP93 EXPH5 SAR1A GALNT10 HHIP HTR1D NKD2 USP2 WNT5A STYK1 ANKRD1 ZNF528 LRR1 CCDC17 PGAP1 ZNF606 MOV10L1 OR2T8 CNTN5
WFS1 CAVIN2 RIPOR3 FGFBP3 IRAK1 FBF1 PLPP4 PROM1 GRIK5 RPS6KL1 NXPE4 MTARC1 BACE2 TSPAN9 AS3MT CD83 SAMD12 SLC22A15 SERPINI1 ITPK1 DCDC2 PIGZ SLFN14 ERFE DKK1
IL34 SHH ATF3 DCN WT1 TRIM36 XRCC3 SSTR1 IFI44L H2AZ2 CALM1 CYP4F12 C11orf52 ANOS1 JAKMIP1 NEBL NPPB GPR137C POLR1B SPDYE21 NKX3-2 DPYSL2 JDP2 CD24 CACNG6
MPV17L2 CARD8 SPIN2B FAM111B RFLNA COLEC10 HEBP1 PARD3B CPNE2 PSG5 HLA-DRA MYBL2 LSR CDK1 WNT10A KAZALD1 C1orf115 IDH2 ZNF540 ASRGL1 BATF TCEAL6 TMSB15B KLF12 NLRP11
SAPCD2 HMGN5 SLC28A2 MAL2 DTNB DISP2 CMPK2 PSME3IP1 SPARC C12orf60 SEMA5A DNER ATP6V1G3 VSTM2L ANO2 MAP3K14 ENOX1 RABEPK ATL3 RHOJ ANXA3 CHST6 DUSP8 PCDHB15 RLN1
CST7 ALDH3A1 CD74 DMAC2L SBSPON HLA-DRB5 STMN1 SGK3 SLFN13 TUBA4A PRICKLE1 GLUL HTRA4 GALNT17 BFSP1 TSPAN8 WTIP KLHL22 GABARAPL1 ZNF554 EMX1 TP53I11 PPP1R3E LMX1B DNAJC9
HPSE PIR NUDT11 TMEM139 IFT27 ANAPC13 HHAT ERCC2 AOPEP QRICH2 DNAH2 DHRS2 C9orf40 SCARF2 KCNQ1 EPHA10 PAPSS2 AFF3 TMEM229B KCNS1 FAM43A CDYL2 ADCK1 CD3D GRID1
PSMD1 ADRB2 PHF19 ZNF433 WSCD2 HERC6 WSCD1 JAKMIP3 NBPF6 GAS6 NIBAN1 SMC1B CCDC9B SLFN12L CRYBA2 CHL1 SCN5A PCSK2 DPP10 INSYN1 CENPA PTGS1 SPAG16 PNMA6A TIMP2
HOXB2 RLN2 MMP15 CRYBB2 ADAMTS15 CYP2J2 CENPU IGFBP7 ATP8A2 CDX2 NKX1-2 PPP1R14C NDST3 PRSS35 TUBB4A SLC12A4 TFCP2L1 ACSL5 NOVA1 EVA1A CTIF KCNB1 FEN1 EVI2A PRTFDC1
PRSS12 AQP5 CRACDL EBF3 IHH LIPH TMEM44 ALPP RAB3B MPPE1 FST FRMD5 SUMF1 MOK HBG2 NOG KIAA0319 CYS1 DPF3 PTPRR GPR39 ZNF568 SAMD4A ILDR2 DCLK2
OAS2 CCN3 RNF43 CSRP2 ZDHHC23 CD163L1 BICC1 SCN8A AXL BMX ERVMER34-1 CHAC1 MCOLN3 DKK3 LOXL3 C1S BCAM CLSTN2 HOXB9 ORC6 VSIR CACNG4 FBLN5 SNX7 SPATA4
RFX4 PPP2R2B GRIA1 IDO1 CA7 RORA MPHOSPH6 DDX25 CUEDC1 PLAC1 CAMSAP3 ELAPOR1 VTN RIMKLB POLA2 PSMC3IP PDLIM1 SHE MKX TMEM178B FAM120C EHF MN1 NTF3 CDKN2C
ANO1 CSF3 GABBR2 CACNA2D3 CFHR1 SLC16A10 TXK SPANXN3 TNFSF10 FOXJ1 STARD5 HIGD1A CHAF1B BRME1 LGALS4 FHIP1A ZNF585A LYG2 COPS3 LYNX1 CXCL12 UNC5C FRAS1 TSPAN5 CABLES1
ZDHHC11B PAX2 ZNF879 NF2 EBF4 SPANXB1 BTG3 ERBB2 GOSR2 PDZD4 FOSB HLA-DPA1 SYTL4 PTGIS ZNF610 CENPN SKA2 ADGRG2 UBE2G2 HHLA2 SEPTIN4 B4GALNT1 ONECUT2 ZNF853 SLC22A17
OLFM1 ICA1L CYSLTR2 SPG7 SLC25A42 KPNA2 SULF1 RBP4 SLC25A4 SLC1A4 SLFN5 GPR155 MAGED2 CD274 PRDM16 ABTB3 KCNJ12 ZNF219 NDP TLE2 ARHGEF26 EMC8 TSGA10 FAXC MYLK2
NANOS1 ZNF829 PDGFD LRRK2 ZNF793 CPA4 TLE4 WNT5B AKR1B10 PTGER4 CTSH ZNF85 ADPRHL1 DYNLL2 PLA2G1B CCL20 PRND C11orf71 ARHGEF33 SCG2 EFEMP1 ANAPC7 SLC44A2 PBX3 COLGALT2
CIAPIN1 FAM241B MSLN DIO2 SKA3 MSI1 EVI5L PADI1 ATF5 MPG VRK1 FOXN4 STK32B SLC4A8 RGS4 BMP4 MLC1 FGFBP2 CARMIL2 STON2 SPANXA2 APLF MCF2L DAPK1 PCSK5
LLGL2 INKA2 MED22 GPRC5B RAET1L CFB SIRPA ATP6V0A4 SVEP1 MAP7D2 SPNS3 KRTAP2-3 NTN1 MGP CTTNBP2 TP53I3 HCN1 ATP13A2 AIF1L LRRC2 CHEK2 RNF157 ACSF2 RGMB CARMIL3
CXADR COBL ZCCHC18 SH3RF2 ASPHD2 PRXL2C XKR5 SYT17 DACT1 PLEKHS1 PRNP RBMS3 TPPP CDH24 ATRNL1 IGSF23 KHDRBS3 TMEM106A HLA-DRB3 C12orf75 MYCN IRS4 CAMK2B SFRP4 SMARCA2
ITLN1 FAM3B RNF144B KRT19 C2CD4C INSM1 NEDD9 TGFBI MTMR9 MARCHF4 FOXA3 SMPD3 HABP4 ZNF442 HCN4 NDC80 MEGF6 DACT2 THSD1 HES7 FLG RNF152 GNAO1 SLC30A3 EPHA5
ZNF90 CSF2 GYG2 JPH1 BATF3 EVL FGF18 ODAM ZNF593OS CEP295NL CLDN2 CALB2 CCDC190 PRAME DACT3 SELENOP ZNF563 SH3TC2 SEMA4D PLK2 OGDHL GAD1 TMEM151A RIBC2 CDH15
HCN2 NEURL1B VIPR1 ECM2 WDR62 SLC25A29 LGI3 NRGN ACTRT3 IGFBPL1 ACSM3 CADM1 TCAF1 LHFPL6 CEACAM20 ALPK2 COCH MEIS3 PPP2R3C FAM149A HSPA2 LOXL1 DAW1 CTSV SIRAL1
GRIK4 MMP28 FOXC2 CDC25A PTGR1 OR51B5 SLC2A6 TULP1 C1QTNF2 SHISA2 SYT2 CCR5 NPC2 SLC16A2 KIRREL3 GSC ATPSCKMT MATN2 PSG8 SYT1 SH3BGRL EDN2 SLC25A35 NUTM2D TMEM50B
MAGED4B TMEM200B TSPAN2 LMCD1 COL18A1 SPNS1 TRIM16 CPM CHST9 OCLN MMP16 ARSD FSTL1 HS3ST5 NSUN7 ALCAM AK5 PRSS23 TUFT1 FA2H GATA5 LRRC15 BAMBI ZNF429 PKD1L2
FOXL2 CABP5 AKR1C3 ERICH5 MAOB C1R CNGA1 MPP4 SRGAP2 HSPA1B UNC13D SLC47A2 PXDC1 CD9 OSGIN1 CHST4 LRRN4 RIN3 HSPB8 MX1 TMEM179 TNNI3 LRRC66 VXN CDK15
ARHGDIB GPR19 CBX6 FAM171A2 MTCL3 HLA-DMB EN1 RTKN2 ADH1C EPCAM C5 SDR42E1 KCNIP3 NQO1 TAS2R1 LMAN2L SYCP2 FANCA SH3BGRL2 CIMIP2C ADAMTS12 CALM2 CATSPERH FBLN1 CDC6
CDKN3 ZNF790 MMP1 FOXQ1 PNPO TEX12 SMPDL3B OSBPL6 DMKN RGS3 CFTR TSPOAP1 HID1 RNF128 HSF2BP ADGRB2 RUFY4 UNC79 HBEGF COL10A1 UST SLC9A4 MAP3K7CL SLC16A9 TENM2
NUAK2 NPTX1 CDCA3 MSX2 TMEM59L GALNT14 MAOA HSFX2 SLC47A1 EDN1 RTP4 MVB12B SYNM CHST3 AZU1 CRISP3 WIPF3 C1orf226 CLEC18A NPY1R BMPER PID1 RASL11B PRR16 CCDC102A
TAGLN CHST13 NUP210L NCAPG HLA-DMA CCDC80 FAM111A ZBED11 ZNF880 TUBB2B MELTF BRINP1 SLC13A3 CLDN11 SLC2A11 SLC3A2 SFRP5 SUGCT KLRK1 C1QL1 SLC25A21 YKT6 FBXO17 SMPD1 TYMS
RPS6KA4 TMEM138 E2F1 VIT CFH PDE1A MICB EN2 BCL11B ANXA8L1 MYOCOS ZFHX3 ADORA2A ADAMTS7 PARP2 MAP1LC3B ZNF682 TCF19 GABBR1 USB1 RBM47 TEX36 COL24A1 CPVL PPP3CA
CCNB1 MYH3 ZNF677 GPX8 CDR2L ENHO RYR3 TNN SEMA3E ZNF530 SDC2 HBE1 FBXO43 NBPF4 MAGED4 CCDC149 APLP1 SYNE2 LYPD1 TUBB2A MAP6 MAN2B1 PIK3R3 ABCC3 SHANK2
E2F2 RFLNB HOXB6

Down-regulated or lower (1320):
SIRPD NT5E TNS2 PADI4 MYOM3 EGLN3 CABP7 ZKSCAN2 NANOS3 ZNF516 CHPT1 MUC13 TMEM154 SHMT2 L3MBTL4 PIERCE2 SLC37A1 COL4A1 SLC45A4 PLCL2 GSDME TGIF2LX FSCN2 FMNL1 FZD1
MMP1 DUSP4 PHLDA1 GPA33 GPR146 DDX10 SEPTIN9 BRSK1 RDH8 RTCA TEX101 PCBP2 LRRC8C LETMD1 CORO2A SV2A IL1A BCKDHA CXCL6 PEG10 WDR72 MUC5B PNCK VSIG1 ANKDD1A
TNS1 PCDH18 ADM PDIA5 ZNF549 NOTCH3 RNF19B PCTP MLXIP SFSWAP LRRC61 TMTC2 TMEM120B NGEF ABCA3 SGCE BEAN1 CPAMD8 LIX1L TMEM100 EPHB6 SEC16B SLC20A1 SLC6A8 PSD4
ARMC3 MCTP1 IRF2BP2 SERPINA6 PCSK9 KIF5A F11R RARG AGR2 FAM78A FHDC1 ARAP3 SYT7 CFAP96 PPARGC1A SHISA3 LSM11 LIPK TRIB1 SBK3 PDGFB LARGE2 DLX2 PGF C4A
GLRA3 CNTN6 TMC6 TMTC4 PFKFB4 CDK18 CNTN1 DLX3 NTNG2 PPP1R9A ZNF395 SEC14L4 ZMYND8 JAK3 LXN BPIFB4 KCNQ4 ITGAX CCDC102B PEX11A TMPRSS3 LGALS8 RAPGEFL1 TOMM20 IFT140
MEAF6 MAGEA12 ADAMTSL4 HAPLN1 GPR173 IP6K3 CCR7 GJB2 ALDH1A1 ELMOD1 EPX C3orf80 RORC LRRC34 GCH1 IL1R2 LYZ CD22 ACOXL COQ8A WWTR1 RTN4R SARDH TFF3 EIF4B
VNN1 NDUFS2 CST1 DCSTAMP LMNTD1 R3HDM2 SOX4 EXOC3L2 CDC42EP5 PCDHGC5 MFAP4 RNF183 DDX53 HECTD3 GAREM1 ANKRD33 NR5A2 CST2 MEF2D TMEM169 GNA15 CD82 RAB3D NEU4 RHOB
CD79B ZNF785 SLC6A15 PPARG PLTP CDCP1 PLXND1 NXPE2 MTUS2 VAT1 TSPAN18 MARCKSL1 STK32A PPP1R3B FBLN7 MMP17 CTCFL MID1IP1 DNAJC18 DOCK4 BNIP3L SERPING1 SLC7A2 ARHGAP22 ARHGAP36
COL5A1 METTL9 ZNF662 UBE2O C4BPA FCRLB FAR2 SRCIN1 ARL8A SLC9A9 CHRNA9 RASGRF1 ST6GALNAC3 EID1 ACSS1 RNF10 DNALI1 TM4SF20 KDM5B ACP3 RNPEP BARX1 KCTD14 CNOT8 FAM240A
IGDCC4 TSSK2 POPDC3 ZNF277 MAP3K12 ZNF385D CDH6 STEAP1 SERPINA5 FAM174B SLC22A23 RGS18 TNNT3 WNT4 ANK2 TFAP2E F2RL3 PCCA FABP6 HOXA3 TCIM PNKD KRT3 CUX2 SWT1
FUT7 CCKAR ABCG1 DMBX1 ELFN1 RASL12 PTK6 SEMA6A VAV3 SLC44A5 C14orf132 CABP4 EPOR RSPH3 CDH5 TNFAIP8 KIF21B SUOX ZSCAN2 CLMP BCL11B POC1B-GALNT4 TFR2 VPS37D FSCN1
LAPTM5 FBXO46 RIPK2 PTGS2 SLC19A3 GABRA3 GPR162 KRT78 SLC2A12 SMAP2 CYP27B1 JAG1 UBASH3A NDUFA2 IL13RA2 HPGD SIRPB1 PON1 C6orf141 NKAIN4 PRPF38B PRDM8 ANO3 SMIM3 S100A9
GID8 METAP2 PLCH2 NYAP1 SH3TC1 SLC2A3 MAP2K5 SACK1B CSRNP1 SLC4A2 RASGEF1A NOL4L BCAT1 CTHRC1 RPS6KA6 PCED1B NELFCD TRIM71 CXXC1 ARHGEF6 FBN2 PITPNC1 ICAM5 CYGB SESN1
CDIN1 PDK4 CSK PER1 DDX55 GAB3 CSF1R WDFY2 MFSD2A TOX3 PCK1 ANGPT2 DTX1 ENTHD1 NPRL2 KCTD11 PTP4A3 SNX33 ARHGEF16 MEX3A OSGIN2 KCNH2 SACK1H TRPC7 ARID3A
CP CBARP FGD5 CSPG4 STYXL2 PKIB TCF7 NES INSIG2 PPP1CC WLS STAT6 INPP5D PAIP2 PIK3C2B IER3 SNTB1 SLC2A5 GABRA2 HAO1 KRT4 UBXN10 POC1B MAGEA1 TRIT1
TBX3 ADRA1D CD69 NCALD ADGRL2 ZFHX4 MRPL10 LRG1 ANTXR2 F5 TENT5A SLC7A8 MMD CFLAR TRPA1 MOB3C ZNF320 TCTN2 BDKRB2 PRRX1 NGFR EPHA7 PAX5 PTPRU FGF14
CHST11 CDH19 MRPS35 PPP3CA PDGFRB TBL2 RASSF9 TGFBR3 F2RL1 PCSK1 NDRG1 DLL1 PGPEP1L HTR2B FAM133A SHLD1 RUNX3 NUDT4 SERPINF1 PLA2G4D FGF7 BDKRB1 MADD CHI3L2 GNAS
PARS2 DOT1L BUB1B-PAK6 PRPF38A SHANK1 INAVA MYO15B RTL1 SLC45A1 FLRT2 CHD6 LRP1B KLF13 FGF13 CILP RGS11 MAGEA2B DOCK6 TSHZ2 LY75-CD302 ENTREP3 NPTX2 MINDY4 CLIP2 PDIA3
MAGEC2 SERPINE1 RHBDF1 MNMIP1 PFKP ENO2 TGFB1 PI15 SLC46A2 CYTIP F2RL2 NOX5 GREB1 HSD11B1 BTBD16 NFILZ BMP8B NR2C1 SELENBP1 FGF11 NR2F1 DOK4 PRICKLE3 STN1 LURAP1
WASL RAB39B RPH3AL GHR CLSTN1 CDH12 MBD3L2B TMEM45A APCDD1L FOXP1 NOD2 ZNF280D BCL3 LMO2 BPI FOXA2 SUFU RAB40C KCTD12 ANXA10 ARF3 CYP11A1 RASA4B TPBG TLNRD1
EEF2 CDKN2B CKMT1A AGFG2 RAI14 RTN4 GRB7 CD96 RINL SNX10 SELENOP LLGL1 PRR33 ADGRE1 FABP4 OSBPL5 HELB ZNF740 DLGAP2 C1QTNF1 TARS2 DDIT4 SOS1 SLCO5A1 LSP1
PLCB2 PPFIA4 KCNAB2 NAV1 FABP7 STAC2 GALNT18 RORB FOXO1 CDS2 CRELD1 OPRD1 PROCR SGSH CEBPB GAP43 SERBP1 LUM KYNU LEO1 LTBP3 PDPK1 ASS1 MAGEA2 CA12
RHOH BTG1 CDH18 RASA4 PRXL2A CD300A TMEM233 SPSB1 NFIL3 TTC24 BARX2 DYRK2 AGPAT4 PGM1 TDO2 COXFA4L2 DUSP9 HMGA2 NCOR2 ENPP3 MAPT SSPN TUSC1 ADRA2A COL9A3
LIF KIAA0319L DRAM1 AFAP1L2 AGXT LTAP1 SCARB1 RNF214 TIE1 CHGB SACK1A ZBTB7B NFKB2 SLCO4A1 NR1D1 ANKH CTNNA2 ULK1 FGR FGF5 ACVR2B MAGEA3 MTSS1 TSPAN19 CAMLG
SLC26A11 FOXD1 PPP1R1C MROH5 CXCR4 SMPDL3A MASP1 PRSS53 SND1 DNAJC22 NALF1 PDE10A AQP9 H1-0 ITPRIPL1 SMIM44 PTK2B TNFSF4 ASIC2 CYTH4 DUS4L-BCAP29 NHSL3 CD276 CSRP1 TTBK1
PRSS22 IL33 CRYBG1 SYN1 BASP1 BMP2 CREB3L3 SERPINB1 MMRN2 RAB27A PRR5L DLX1 NELFA TMEM91 RITA1 PDE2A RYR1 POPDC1 N4BP3 ZCCHC7 CMKLR1 RAB3A SH3PXD2A DHRS9 APH1B
DNAAF4 MAG ARHGEF25 ZNF496 NCS1 PAX9 SPINK5 C1D CCNG2 PRPF40B C1orf52 EFNA5 PCLO PHEX ZNF175 ARRB1 KCNJ8 USH1C ACP5 PLA2G4A IQSEC3 DNAH7 SYTL3 PPP1R1A CYP2W1
RASSF6 TMBIM6 CACNA1H RAC2 LTK BMERB1 IL2RB TMT1B NEFL TTLL10 STAC NCKAP5 PGK1 NEFM FHAD1 CSE1L PRSS2 MAP7 UNC13A KCNK17 WNK2 IBA57 CPT2 ADGRG1 HILPDA
PHC2 ASB2 GLMP ENTPD2 NR1H4 TMEM63B SH3BP2 AK2 LSAMP SOHLH1 EGR4 DYRK3 NFKBIZ OGN GDF11 LAD1 SHISA4 PTPRH GALNT15 GLDN DUSP10 SEMA4G NTS ANKRD34A PHETA1
MYB JUP GLCCI1 SDK2 TCF21 MYLK4 PECAM1 TIPRL PCDHGA10 SCNN1B TNFSF13B PPP1R26 CAMK2A ADAMTS18 LTA4H CFAP45 SERPINA1 BCAN HNF1A MTHFR LDHB CPE ETFRF1 TRABD2B BGN
CCDC89 ARHGAP6 IL33R HPCAL1 CD164L2 BBC3 PCDH9 KCTD21 STARD4 GNB3 MTURN CD163L1 DNAJC12 ADGRG3 SERPINB3 TMEM92 RDH10 THEMIS2 IGF2 USP25 SYT12 RIMS3 FCHO1 RGS16 IQCJ
CSAG2 CDH13 PMEPA1 PAMR1 COL1A2 AKR7A3 KRT75 PLXNA4 KCNA2 TIPE3 THSD7A ROBO4 OMD SEMA7A LYPD3 OTULINL LRRC56 RBM20 MUC15 PLIN4 ZBTB46 SMOC1 WBP2 ABCB11 ZNF660
DUSP13A MYOM1 ADGRE2 ACOX2 RASAL1 PDGFA IGFBP5 ATP2B4 BAIAP2L1 FAM20A IGFBP3 NPAS2 ATG9B KDM4B RETREG1 SEPSECS LRRIQ1 RNF217 ATP1B2 WNT11 NOA1 PRMT2IP EPB41L4B PBX2 MOCS1
SMIM14 SEMA4B ACTR6 AKAP6 SETDB1 PCOLCE VWA5B1 FAXDC2 WIPF1 LRTM2 FZD8 ADSS1 FOXC1 TPCN1 RGS1 PTPRD MCHR1 CH25H PYCARD TRIM29 ABI3 BET1 FAM167A NPFFR2 GPR37
RABGGTB ANKRD55 BCL6 ATP2A3 RHOD FBRS CSDC2 P2RY1 ZC3H12A VEGFA SSC5D SSH3 IRS2 SOX13 TLCD2 KRT17 CTSC CYP51A1 RNF144A ERBB4 GPR132 NABP2 TSPAN13 NAGS SYNPR
STK24 PLPP7 TWIST2 PRSS56 CA9 PTPRN FYB1 PPP2R2C MOGAT3 ALDH1A2 RBKS ARHGAP44 PLIN2 ABCB9 ARMCX2 MYO1D MBNL3 BPNT1 DEPP1 NTSR1 ANO7 MYBPH NAB2 STMN3 P2RX1
UBE2V1 DEDD PHETA2 TENM1 CNTNAP3B PHF21A EPHA3 OASL PLPPR2 STAT5A NOVA2 IFRD1 ALDOC ERCC5 ZNF213 CAMKK1 ZNF282 ATP8B4 TMCO6 MCL1 PRKG2 RASA3 HDAC1 GRIN2D SRGAP1
VDAC2 INSIG1 MILR1 YY1AP1 TRAP1 TMC8 NRAS MUC6 UBE2E2 SALL4 RIMKLA RARA MYO7A SLC45A3 CFAP69 SUSD5 TCF7L1 NFYC EPS8L3 DRD2 TFAP4 DGKB LRRTM4 ANGPTL4 TAF6
MKNK2 PRICKLE2 TLE3 HLA-DQB2 WHRN CNGA3 FGB USP3 KIF17 SCN4A HTR2C EGLN1 CLDN10 ADGRB1 SLC2A1 KDM7A CXCL1 NMNAT2 SIKE1 MEIS2 RASGRF2 DYNC2I1 ICAM1 SLC43A3 LIN28B
BCAR3 SPON2 FOXF1 TSPYL5 OPN3 CTSS CADPS NIPAL4 SDCCAG8 ENTPD3 CXXC4 OLFML3 RIOK3 SLC30A8 CYRIA PKM JAG2 TNFSF14 LZTS2 RCOR2 IGLL5 PDE1B SLC16A6 RAB38 P3H3
TRIM9 ATP5F1B PADI3 RTN1 UBE2E1 CHRNB1 SPRED3 PRKAG1 LANCL3 KIF3C GSTM2 VIM PLCB1 SGCD CPNE4 SORCS1 ZNF385A KIFAP3 ZG16B TELO2 PXDN ABCC1 ADAM8 IGFBP1 POTEI
TTC22 VWA1 CIDEC PLOD3 ITGA7 MYH16 CCN5 STBD1 FRZB UBE2Q1 SLC6A12 PLEKHB1 ALDH2 TMEM125 SLC35D3 TRAF5 QPRT SOWAHD RHOF GPR157 PXDNL GLIS2 HEY1 CFAP91 KCNAB1
TDG STC1 ROBO1 RAB8B PNRC1 RASGEF1B GPC6 SLAMF9 PRSS58 DLX4 TRIP4 OBP2A YAF2 TPSAB1 AQP3 TNFSF15 FBXL19 SRPX SLC26A9 TRIL MAP10 CCDC181 DNAJC1 FCGBP ASB8
CHRM3 TREM1 TNFAIP6 HNRNPA1 DLC1 HECW1 PODXL SGIP1 MUC5AC HES2 SLC38A3 KANK4 ZNF114 TMEM255B MXI1 ABHD15 CASS4 IL6R CDC42EP4 IL1B VASH1 APOD ZCCHC3 OPRL1 BHLHE40
FAM9B MFAP2 STX1A EYA4 FGG CCDC69 GCNT3 FAM131B SNTG1 GNG4 ZFP3 CCDC92 CLMN IFT88 CSAG1 SMARCC2 GPCPD1 RNF112 PHLDA3 IQSEC2 TMEM98 PCDHGB1 NMUR1 BHLHA15 CNTNAP4
EGR3 CALCRL AZIN2 PDE4C GLIS1 GDF15 ARHGAP45 EFNA1 CASZ1 PROC COL6A2 PIM2 ADGRV1 HOOK2 SBNO2 ABHD17C NFAM1 IL18R1 CD33 ZIC2 PLEKHH2 USH2A PLIN3 POU2F1 NUP62CL
IGFN1 GPX7 GPR153 RGS17 SLC14A1 PON3 RAB31 LCN1 B4GALT3 SPAG4 CKMT1B PTPN7 PITPNM1 RFX1 AIM2 SYSRN ITIH4 TCFL5 DRAM2 CASP14 CD177 CEACAM1 HDAC5 SIGLEC9 CBR4
MAGEA6 GRAP2 ANKRD65 FGL1 POU5F1B TLCD3B ZNF541 PLD6 PAEP TDRD15 SREBF1 DTWD1 CHI3L1 RBM38 SERPINA3 DLGAP1 HS6ST3 PPP1R15A LGALS12 TUBGCP2 OTUD7B PRELID3B ARHGEF2 KCNMA1 KCNC3
LPCAT4 ZNF251 AXIN1 MMP14 KPNA7 SBSN KRR1 HOXA4 BATF2 FHL2 MBD3L2 FAM78B AMPD3 CLDN7 FN3K RHBDF2 ZP4 FAM81A GYS1 ITGA5 ARHGEF4 PREX1 SH2B3 PDGFRA ACE
EFL1 FERMT3 SCAMP5 GRB10 MAGEA11 ELAPOR2 NAT16 NXPH4 SLC5A9 KRT79 ARPP21 C19orf84 TMEM94 GABRB1 TSKU SLC25A37 METTL15 PTGES PTPRM MAPK13 SPINT2 RAB9B ORM1 HNRNPA1L3 SH3BP5L
SACK1F LRRTM1 GBP2 BCL10 DHX37 CFHR4 COL5A3 GRAMD1B BIRC7 GPRIN3 NUB1 TNFRSF10D GLMN DACH1 TM4SF5 LFNG PNPLA1 PHLDB3 ABCA2 ADAP2 SPRY4 GAL3ST3 SHC4 DUSP6 VASN
LCP2 PXYLP1 HTRA1 CSMD3 RTN4RL2 PAQR5 SCNN1G FAM110B GABRA4 PPFIBP2 EHBP1L1 ZNF804A UCK2 ING1 IFI16 GFPT2 IL20RA PLCXD1 ESPN FURIN CSNK1G1 EPHX2 CTSL C12orf56 MPZ
ESRP2 TCAF2 ISM1 MUC2 VGF TOX2 GRHL3 NOTCH1 PPP1R3G CORO2B PRKCSH ARSI TMCC3 CCNDBP1 IL4R VWA5A DUSP5 CDA GUCY1A2 BHLHE41

Study: GSE202434, GSE202438
